Organism: Homo sapiens
Source: Harmonizome dataset LINCS L1000 CMAP Signatures of Differentially Expressed Genes for Small Molecules
Set type: small molecule perturbation
Association: gene-small molecule associations by differential expression of gene following small molecule perturbation
Measurement: gene expression by L1000 assay

Increased expression (174):
1060P11.3, ABCG1, ABHD4, ACKR3, ACSM3, ADD3, ADRB2, ALCAM, ALDH6A1, AMIGO2, ANKMY2, ANKRD36B, ANO1, ANXA1, ARG1, ASNS, ATG12, BAZ2B, BNIP3L, BPGM, BTG1, C6orf62, CAMK2N1, CAPG, CARS1,
CCL20, CCN2, CCNG2, CCPG1, CDK14, CDK19, CDK5RAP3, CDKN1B, CEACAM6, CLDN3, COL5A2, COPA, CPM, CREBL2, CRYBG1, CST1, CTH, CTSS, CTSV, CYTH1, DAPK1, DCLK1, DDIT3, DDIT4, DKK3,
DNAJB6, DST, DUSP1, EIF2AK1, EIF4B, ENPP4, ERBB4, ERG, F2RL1, FBN2, FHL1, FN1, FNDC3B, FOXO3, FOXO4, GCC2, GCNT1, GDF15, GOLGA5, GPR137B, GPR37, GPRC5A, GRN, GSAP, GUSBP3,
H2BC5, HBP1, HERPUD1, HIVEP2, HLA-E, HOXC6, IDE, IFITM1, IFRD1, IKBKB, IRS2, JADE2, LCN2, LINC00342, LOC100272216, LOX, LRRC1, LRRC17, LXN, MAFF, MAN1A1, MAN2A1, MAP1LC3B, MARCHF6, MARF1,
MET, MGLL, MLPH, MXI1, MYO6, N4BP2L2, NEAT1, NFAT5, NIBAN1, NPC2, NPIPB3, NR4A2, NRIP1, NT5E, NUPR1, OGT, PAN2, PAPSS1, PCK2, PDGFC, PHGDH, PRKCSH, PSAT1, PSMF1, PTP4A1,
PTPN12, RAD9A, RASGRP1, RCBTB2, RETREG1, RGS10, RHOBTB3, RNF13, RRAGD, RSRP1, SARS1, SAT1, SECISBP2L, SEL1L, SERPINE1, SFRP4, SLC38A1, SLC7A11, SLC7A8, SNHG32, STC1, SWAP70, SYNJ2, SYT1, TBL1X,
TCIM, TFAP2A, TFPI2, TGIF1, TMEM63A, TNNT1, TOM1L1, TPP1, TRAF5, TRAK2, TSC22D3, TSPAN12, TUT7, TXNIP, UBE2B, VEGFA, VIM, VPS28, WDR45, XIST, YPEL5, ZFAND1, ZNF451, ZNF91

Decreased expression (193):
PPIF, NHP2, SERPING1, MGST2, TMEM109, MALT1, ICMT, EPHX1, CYC1, RGS1, MRPS28, GNAS, C1QBP, DNAJA1, FOLR1, GAS1, VTCN1, RPS4Y1, CYP4B1, HIGD1A, ADH1B, NDUFS6, GYG1, KPNA2, B4GALT5,
TFRC, ADO, ATP6V0B, CD320, TMEM147, CLDN7, TPM1, S100A2, HS3ST1, SLIRP, ALDH1A3, CKB, CSRP1, REEP1, EMILIN1, UBE2S, CAPZB, FABP1, ATP6V0E2, GPM6B, PDLIM2, KRT19, KRT13, LAPTM5, HSPH1,
RAB5IF, CSTA, AKT1, PGRMC1, ACAA1, CHMP4A, HNRNPAB, P4HB, CTPS1, LAPTM4B, S100A9, KRT4, PPIH, NDUFB2, SFN, LGALS3BP, RPN2, GPD1L, ID1, KDM5D, A2M, ABAT, SRM, PFKP, RARRES1,
JPT1, MYBL2, SYNGR2, TYMS, FABP7, GALE, MYCBP, PRDX2, JCHAIN, HSPA1A, DDX3Y, PPIC, ATP5MF, MRPS7, STRA13, CX3CR1, CTSH, HLA-DQA1, C3, PITX1, GPI, EIF1AY, AK2, TIMM8B, TM4SF1,
TMED3, ACTN1, TMEM97, FAM162A, CLU, MXRA7, SQLE, MRPL12, IDH3A, IDI1, IGKV1-5, FCGR1BP, LIMCH1, PNP, DHCR24, SNRPF, VAMP8, SLPI, ADAMTS1, KRT15, PGAM1, QDPR, HSD17B10, KAZN, PTGIS,
CKS2, ETF1, S100A8, NME1, SKIC8, EBP, CDC25A, CCT2, ATP5MC3, LTF, G3BP1, ENO1, MPZL2, NOP16, PRDX1, IGKC, AKR1B10, FGFR3, SRSF6, FGG, SNRPE, PMP22, SLC16A3, NPM3, CYCS,
CYP1B1, LSM5, IL1RN, IGL, SLC5A6, GOT2, RFC2, KRT6B, PSMG1, SDC1, EFS, TCF4, TYRP1, RRM2, MAF, ELOVL6, S100A4, IGFBP2, PAFAH1B3, PTGDS, PLP1, ARPC1B, GPX3, PFN1, FASN,
BST2, KRT5, IL13RA2, PXMP2, ACTB, COX7B, HSPD1, PCP4, SPP1, TIMM13, CXCL12, KRT7, UQCR10, CHPT1, DCN, CCND3, DCXR, LUM

Gene set: BRD-K02708799_GSK-1059615_SKBR3_24_h_10_um
